Set: LJP006 HME1 24H-mitoxantrone-10
Species: Homo sapiens
Database: Enrichr library LINCS L1000 Chem Pert
Set type: genes differentially expressed after treatment with a drug or compound
Resource: https://clue.io/

Up-regulated or higher (136):
- ABAT (4-aminobutyrate aminotransferase)
- ACAA2 (acetyl-CoA acyltransferase 2)
- ACAT2 (acetyl-CoA acetyltransferase 2)
- ACKR3 (atypical chemokine receptor 3)
- ADA2 (adenosine deaminase 2)
- AEBP1 (AE binding protein 1)
- AKR1C1 (aldo-keto reductase family 1 member C1)
- AKR1C2 (aldo-keto reductase family 1 member C2)
- ALDH2 (aldehyde dehydrogenase 2 family member)
- ALDOB (aldolase, fructose-bisphosphate B)
- AOC1 (amine oxidase copper containing 1)
- AOX1 (aldehyde oxidase 1)
- APCS (amyloid P component, serum)
- AQP1 (aquaporin 1 (Colton blood group))
- ASRGL1 (asparaginase and isoaspartyl peptidase 1)
- ATP2A3 (ATPase sarcoplasmic/endoplasmic reticulum Ca2+ transporting 3)
- BLNK (B cell linker)
- C6 (complement C6)
- CALB1 (calbindin 1)
- CASP2 (caspase 2)
- CEMIP (cell migration inducing hyaluronidase 1)
- CFD (complement factor D)
- CHN2 (chimerin 2)
- CILP (cartilage intermediate layer protein)
- CLCA1 (chloride channel accessory 1)
- CLDN3 (claudin 3)
- CLEC7A (C-type lectin domain containing 7A)
- COL11A1 (collagen type XI alpha 1 chain)
- COL3A1 (collagen type III alpha 1 chain)
- COLEC11 (collectin subfamily member 11)
- COMP (cartilage oligomeric matrix protein)
- CPS1 (carbamoyl-phosphate synthase 1)
- CPT1A (carnitine palmitoyltransferase 1A)
- CPVL (carboxypeptidase vitellogenic like)
- CRP (C-reactive protein)
- CTSS (cathepsin S)
- CYB561 (cytochrome b561)
- CYBB (cytochrome b-245 beta chain)
- CYP2E1 (cytochrome P450 family 2 subfamily E member 1)
- DACT1 (dishevelled binding antagonist of beta catenin 1)
- DDC (dopa decarboxylase)
- DDX3Y (DEAD-box helicase 3 Y-linked)
- DNAJC6 (DnaJ heat shock protein family (Hsp40) member C6)
- EIF1AY (eukaryotic translation initiation factor 1A Y-linked)
- EIF5A (eukaryotic translation initiation factor 5A)
- ENTPD1 (ectonucleoside triphosphate diphosphohydrolase 1)
- EPHX1 (epoxide hydrolase 1)
- FABP1 (fatty acid binding protein 1)
- FGL1 (fibrinogen like 1)
- FHL1 (four and a half LIM domains 1)
- FTH1 (ferritin heavy chain 1)
- GAL (galanin and GMAP prepropeptide)
- GAP43 (growth associated protein 43)
- GATM (glycine amidinotransferase)
- GPM6A (glycoprotein M6A)
- HOXA10 (homeobox A10)
- HRG (histidine rich glycoprotein)
- IFI6 (interferon alpha inducible protein 6)
- IGFBP5 (insulin like growth factor binding protein 5)
- IQCK (IQ motif containing K)
- IRF6 (interferon regulatory factor 6)
- ISG15 (ISG15 ubiquitin like modifier)
- ISL1 (ISL LIM homeobox 1)
- ITM2A (integral membrane protein 2A)
- KCNJ2 (potassium inwardly rectifying channel subfamily J member 2)
- KNG1 (kininogen 1)
- LEFTY1 (left-right determination factor 1)
- LGALS4 (galectin 4)
- LGR5 (leucine rich repeat containing G protein-coupled receptor 5)
- MAB21L2 (mab-21 like 2)
- MAGEA3 (MAGE family member A3)
- MAGEA6 (MAGE family member A6)
- MAOA (monoamine oxidase A)
- MAP1A (microtubule associated protein 1A)
- MATN2 (matrilin 2)
- ME1 (malic enzyme 1)
- MFAP3L (microfibril associated protein 3 like)
- MFAP5 (microfibril associated protein 5)
- MXRA5 (matrix remodeling associated 5)
- NEBL (nebulette)
- NEFM (neurofilament medium chain)
- NID2 (nidogen 2)
- NOX1 (NADPH oxidase 1)
- NUPR1 (nuclear protein 1, transcriptional regulator)
- OLFM1 (olfactomedin 1)
- OLFM4 (olfactomedin 4)
- OPHN1 (oligophrenin 1)
- PARM1 (prostate androgen-regulated mucin-like protein 1)
- PCBP2 (poly(rC) binding protein 2)
- PCDH17 (protocadherin 17)
- PCP4 (Purkinje cell protein 4)
- PDE1A (phosphodiesterase 1A)
- PEX11A (peroxisomal biogenesis factor 11 alpha)
- PKIA (cAMP-dependent protein kinase inhibitor alpha)
- PLCB4 (phospholipase C beta 4)
- PPT1 (palmitoyl-protein thioesterase 1)
- PTPRD (protein tyrosine phosphatase receptor type D)
- RAMP1 (receptor activity modifying protein 1)
- RBP1 (retinol binding protein 1)
- RECK (reversion inducing cysteine rich protein with kazal motifs)
- REEP1 (receptor accessory protein 1)
- RELB (RELB proto-oncogene, NF-kB subunit)
- RHOQ (ras homolog family member Q)
- RNASE6 (ribonuclease A family member 6)
- RTN3 (reticulon 3)
- RUBCNL (rubicon like autophagy enhancer)
- RUNX1T1 (RUNX1 partner transcriptional co-repressor 1)
- SCD5 (stearoyl-CoA desaturase 5)
- SELENOP (selenoprotein P)
- SERPINF1 (serpin family F member 1)
- SH2D1A (SH2 domain containing 1A)
- SLC12A2 (solute carrier family 12 member 2)
- SORD (sorbitol dehydrogenase)
- SPINK2 (serine peptidase inhibitor Kazal type 2)
- SSX1 (SSX family member 1)
- STAT1 (signal transducer and activator of transcription 1)
- STC1 (stanniocalcin 1)
- STMN2 (stathmin 2)
- SYT1 (synaptotagmin 1)
- TG (thyroglobulin)
- THY1 (Thy-1 cell surface antigen)
- TLR4 (toll like receptor 4)
- TMEM176A (transmembrane protein 176A)
- TMEM176B (transmembrane protein 176B)
- TMEM35A (transmembrane protein 35A)
- TMT1A (thiol methyltransferase 1A)
- TPGS2 (tubulin polyglutamylase complex subunit 2)
- TSHR (thyroid stimulating hormone receptor)
- TSKU (tsukushi, small leucine rich proteoglycan)
- TSPAN31 (tetraspanin 31)
- TSPAN7 (tetraspanin 7)
- TWIST1 (twist family bHLH transcription factor 1)
- TYROBP (transmembrane immune signaling adaptor TYROBP)
- UCP2 (uncoupling protein 2)
- VNN1 (vanin 1)
- VSNL1 (visinin like 1)

Down-regulated or lower (61):
AZGP1, BAG3, BCL6, C1orf116, CCNA2, CCNF, DCLK1, DDIT4, DNAJB1, DUSP5, DUSP6, EIF5, ELP1, EPHA2, FASTKD5, FNDC3B, FOSL1, FZD7, GAS1, HMGA2, HSPA8, IER2, IFI16, JMJD6, KANK1,
KIF20A, KRT14, LAMC1, LRIG1, LTF, MAFF, MCL1, MED17, MYC, NEDD9, NFKBIA, NIBAN1, NUP62, PACSIN2, PARP2, PHLDA1, PLK2, PTX3, RAD51C, SERPINH1, SLC6A14, SMAD3, SMAD7, SPRY2, SUV39H1,
TACSTD2, TCN1, TGFBR2, TGM2, TIPARP, TLE1, TM4SF1, TOX3, UGCG, WWTR1, ZFP36L2
